Organism: Homo sapiens
Source: Harmonizome dataset Carcinogenome Chemical Perturbation Carcinogenicity Signatures
Set type: small molecule perturbation
Association: gene-small molecule perturbation associations by differential expression of gene following small molecule perturbation
Measurement: gene expression by L1000 assay

Increased expression (18):
- SLC37A4 (solute carrier family 37 member 4)
- ADGRE5 (adhesion G protein-coupled receptor E5)
- WFS1 (wolframin ER transmembrane glycoprotein)
- AGL (amylo-alpha-1,6-glucosidase and 4-alpha-glucanotransferase)
- SLC25A14 (solute carrier family 25 member 14)
- MAMLD1 (mastermind like domain containing 1)
- CCNA1 (cyclin A1)
- ZBTB35 (zinc finger and BTB domain containing 35)
- EML3 (EMAP like 3)
- TRAPPC4 (trafficking protein particle complex subunit 4)
- SGCB (sarcoglycan beta)
- SYNE2 (spectrin repeat containing nuclear envelope protein 2)
- MKNK1 (MAPK interacting serine/threonine kinase 1)
- GHR (growth hormone receptor)
- PTPRG (protein tyrosine phosphatase receptor type G)
- ADRB2 (adrenoceptor beta 2)
- FGFR4 (fibroblast growth factor receptor 4)
- CNPY3 (canopy FGF signaling regulator 3)

Decreased expression (17):
- NUSAP1 (nucleolar and spindle associated protein 1)
- HAT1 (histone acetyltransferase 1)
- VDAC1 (voltage dependent anion channel 1)
- LYPLA1 (lysophospholipase 1)
- LAP3 (leucine aminopeptidase 3)
- LRPAP1 (LDL receptor related protein associated protein 1)
- SLC5A6 (solute carrier family 5 member 6)
- HEATR1 (HEAT repeat containing 1)
- NGRN (neugrin, neurite outgrowth associated)
- COTL1 (coactosin like F-actin binding protein 1)
- HMG20B (high mobility group 20B)
- MSN (moesin)
- RNF167 (ring finger protein 167)
- SGK1 (serum/glucocorticoid regulated kinase 1)
- TAC4 (tachykinin precursor 4)
- ENOPH1 (enolase-phosphatase 1)
- MFAP1 (microfibril associated protein 1)

Gene set: CRCGN015_MCF10A.TP53.M_24H:P03
acedapsone 10.92 um perturbation at 24 h in MCF10A.TP53.M (Carcinogenome)
